Silenced gene: TGFB1
Species: Homo sapiens
Database: CM4AI KOLF21J CRISPRi Gene Perturbation Atlas, Harmonizome

Up-regulated genes (292):
ENDOU, MAGIX, ZNF548, SEPTIN12, CCNB2, CCDC163, HNRNPA1L3, COX7B2, BTN1A1, WNT16, PEX12, FRZB, PTPRQ, EBI3, LY6S, LRRIQ4, CIMIP4, ZIC4, ASCL5, H2BC12L, RTL9, LY6L, TGM1, POTEI, DEFB109B,
ARSI, SELE, DUOX2, PIM1, SLFN12L, LIX1, CD22, SCNN1D, C8G, GGTLC1, BTBD16, TMOD2, TMEM215, SEMA6D, PROS1, RLF, ZBTB1, SNTN, C11orf91, SLITRK3, ATP13A4, DQX1, CP, CUTA, PTN,
CERKL, XK, KLK15, SETSIP, TPGS2, LYZL6, CHRND, HTR1B, DPP10, TMTC2, PDIA2, SLC6A3, DLX3, OIT3, PCDHB10, KCNU1, LHX2, XAF1, SLC17A3, SLC6A20, PPP2R5A, ASDURF, HGD, ABCA1, ENC1,
CRYBB3, ITGAD, ACKR1, SPATA31H1, SHISA7, IRF8, FOLR1, LMX1B, LOC107986837, RUNX3, KLHDC8B, CELF3, NPAS4, NDP, SPDYE10, SLC4A7, TDO2, WDR74, CCDC152, MSX1, SULT2A1, LAMB4, ROPN1L, ID3, DACH1,
PAPOLB, GATA1, CRABP2, FEZF2, GPC3, RPS6KA6, GGT5, CFB, CIITA, ADGRB3, SLA2, CNTNAP3B, LOC102723971, ANKRD63, KCNH4, BBS10, GPAT2, KCNJ13, KCNF1, PKDCC, MAPK10, SELENOI, SEMA6A, ZNF503, LRRC32,
BOD1L1, NFE2, TSPAN1, CDH2, SIX3, TMSB4X, SCPPPQ1, MEGF8, RLBP1, CATSPERT, CYRIA, CABCOCO1, PRDM1, CCDC178, MYMK, CADM1, PDK4, GABRA4, HDIP1, ZNF785, H1-6, S100Z, COPS9, CDH10, DLK1,
FZD5, PALLD, GRAMD4, MDK, PIWIL3, ZFP91, ARF4, PRDM7, DGKI, LGALS2, MAP2, HRC, FKBP7, RDM1, BRICD5, PRSS38, FAM167A, POFUT2, AVPR1B, SIX6, RDH8, MAP3K20, S100G, MOS, APOBEC3G,
PJA2, AUTS2, TMCO2, CEMIP2, CFAP65, ADGRF4, IL17B, TMEM121, SPOCD1, SERINC4, UBB, CDKN2C, LOC114841035, PRRT1B, CPD, ROPN1B, ASCL2, SERP1, KCNE1, DNAH12, UQCR11, C20orf204, C10orf67, TCTN1, UQCC6,
REL, VIT, DLX6, TLR2, RERG, SLC26A4, PNPLA1, CARD18, GARIN4, MOB3B, PCDHB7, MYO5C, GREB1L, TKTL1, SLC30A1, SGCG, CD19, EFNA5, TTLL8, PURA, PSD2, CNR2, GALNT16, SLC3A2, C19orf53,
SNX12, FST, ZSWIM2, MS4A4A, NDUFA6, PIP4P2, NPB, TAS2R50, PRX, CAPN9, HSPA1L, SMPD3, DLX5, PHF24, CSNK2A3, SIGLEC9, DIRAS2, SERPINB12, TMEM106B, TCIM, MOGAT3, CELA3A, GJD2, CHAD, PLA2G6,
PTPRM, RRAD, APOH, TMC2, NOP58, CDH13, CHIA, RSPO3, MED30, UBQLNL, PRTG, GUCY1A1, SPRN, ASB4, GALP, PGBDF, TSPAN18, PAX6, CD63, PSTPIP1, AKR7A3, UQCRB, MINK1, PLA2G2C, HESX1,
UBE3B, FBN2, CD93, DMD, TMEM151A, MMRN2, C2CD4D, OPTC, IL5, IHO1, STRC, NANOS1, SLX1A, RAX, TTC33, PTPRD, SLC25A42
